AB-16-SB72_0.1uM
Homo sapiens, Harmonizome dataset NIBR DRUG-seq U2OS MoA Box Gene Expression Profiles

Dose=0.1uM, 3-(5-(4-(1H-Imidazol-1-yl)phenyl)-1-(4-carbamoyl-2-methylphenyl)-1H-pyrrol-2-yl)propanoic acid, ADH5) Inhibitors;Alcohol Dehydrogenase class-3 (GSNOR targeting ADH5 (Novartis, 44623946)

Link: https://pubchem.ncbi.nlm.nih.gov/compound/44623946
Set type: drug perturbation
Association: gene-drug perturbation associations by differential expression of gene following drug perturbation
Measurement: gene expression by RNA-seq

Increased expression (7):
- MT2A (metallothionein 2A)
- PPP1R14B (protein phosphatase 1 regulatory inhibitor subunit 14B)
- RPS2 (ribosomal protein S2)
- SH3BGRL3 (SH3 domain binding glutamate rich protein like 3)
- FTL (ferritin light chain)
- AURKAIP1 (aurora kinase A interacting protein 1)
- TAGLN2 (transgelin 2)

Decreased expression (2):
NPC2, CXCL14
